Organism: Homo sapiens
Source: DSigDB
Evidence: expression signature from Connectivity Map microarrays

Down in HL60 cells (49):
ADM, ADRB2, ARG1, ATF3, BNIP3, BNIP3L, CCL3, CCL3L1, CCL3L3, CD300A, CD69, CEL, CYP1B1, DHRS3, EGLN1, ENO2, FAM13A, FBXO16, FCGR2B, GPRC5C, HCAR3, HILPDA, JUN, KDM3A, NCF1,
NCF1B, NCF1C, NDRG1, NEDD9, P4HA1, PLIN2, PLOD2, PPFIA4, RGS1, RGS13, RGS2, SLC2A14, SLC2A3, SLC2A5, SLC6A10P, SLC6A8, SPP1, STC2, TBC1D30, TMEM45A, TNS1, VGLL4, ZNF292, ZNF395

Up in HL60 cells (3):
ABCA1 ABCG1 PDE4B

Down in MCF7 cells (4):
CYP1B1, LINC00273, CYP1A1, EIF5A

Up in MCF7 cells (1):
- IFIT1 (interferon induced protein with tetratricopeptide repeats 1)

Down in PC3 cells (1):
CYP1B1

Up in PC3 cells (4):
- ATXN7L3B (ataxin 7 like 3B)
- BLTP2 (bridge-like lipid transfer protein family member 2)
- CENPI (centromere protein I)
- TRMT2B (tRNA methyltransferase 2B)

Compound: progesterone
